# ADORA2B knockdown 96h PC3

Organism: Homo sapiens
Source: Enrichr library L1000 Kinase and GPCR Perturbations
Set type: genes differentially expressed after knockdown, knockout, mutation or overexpression of the named gene
Resource: https://clue.io/

Up-regulated or higher (300):
ABRAXAS2, ACR, ACSBG1, ADAM30, ADAMTS9, ADAR, ADGRB3, AGPAT2, ALPP, AMH, AMPH, ANKHD1, APBA3, AQP8, ARHGEF16, ARHGEF3, ARHGEF4, ARID5B, ARVCF, ASB9, ATP10A, ATP9A, AVPR1A, B9D2, BAIAP2,
BRD3OS, BRD4, BRME1, BRSK2, BTBD7, BTNL2, BTRC, C1RL, C22orf31, CABP5, CALCOCO1, CAPN5, CASZ1, CBARP, CBL, CBLB, CCDC40, CD244, CDKN1A, CHIA, CHMP3, CLDN6, CLEC16A, CLPX, CLTB,
COA7, COL11A1, COQ8B, CRB1, CRKL, CROCCP3, CRYBB1, CTNS, CXCR5, CXXC1, DAO, DCAF4, DDIT4, DEGS1, DHX32, DLG4, DLGAP2, DNAAF11, DRC4, DRD2, DRD4, DUOX2, DUSP22, DUX4L8, ELMO3,
ENTPD3, ENTPD4, EPB41L1, EPN1, EPN2, ERBB3, ESR2, EXTL1, FBXL18, FBXW11, FCAR, FKBP8, FLJ21369, FOXN3, FOXO3, FRMD1, G3BP1, GABRD, GABRQ, GAD2, GAGE1, GALNS, GATA2, GFRA3, GHRH,
GIPC2, GOLGA8G, GPATCH4, GPR31, GPR37L1, GRM3, GRN, GTF3C5, GUCA1B, GUCY2F, H2AC13, H2BC9, HERC2P3, HIF1AN, HNRNPUL2, HRH3, HTR1A, HTRA1, IBA57, IER3, IMMT, INSIG2, ITIH2, KANSL3, KAZN,
KCNJ9, KCNMB2, KCNQ2, KCTD7, KDM3A, KIF13A, KIF5C, KIR2DL3, KIR2DL4, KIR2DS3, KLF10, KRT32, KRT34, KRT38, LAPTM4A, LCMT2, LDLRAD4, LENEP, LINC00115, LINC00574, LOC440792, LOC57399, LPAR4, LRRC32, LSM7,
LSS, LYPLA2P1, MAP7D1, MAPK7, MARCO, MAU2, MC1R, MED28, MIEF1, MINDY3, MIP, MIS12, MPST, MTF1, MTMR9, MTOR, MUC1, MYH13, N4BP1, NBEAL2, NCR2, NEFM, NFIL3, NFKB2, NFKBIA,
NINJ1, NIPA2, NOCT, NUDT18, NUMA1, OR1G1, OSBPL2, OTOF, PABPC3, PAFAH1B1, PCDH11Y, PDE1C, PDE6A, PDGFA, PGS1, PHC2, PHF2, PIK3C2B, PLA2G2F, PLAGL2, PLEKHA8P1, PNMA2, PPIAL4A, PRDM16, PRR5,
RAB23, RAC1, RARA, RCC1, RGS9, RHAG, RHBDF1, RIPK1, RNF122, RNF126P1, RNF25, RNF40, RPL13P5, RPL14, RPL23, RSPH6A, RUNX1, SAMD4B, SART3, SBNO2, SCN1A, SH3BP5, SH3PXD2A, SHMT1, SIAH1,
SIGLEC6, SIGLEC7, SIK3, SIPA1L1, SIRT4, SLC16A8, SLC25A44, SLC38A7, SLC6A5, SLC6A9, SLC8A1, SLC8B1, SNX13, SOCS2, SOX13, SPIDR, SPMAP2, SPP1, SPTBN5, ST6GALNAC2, STAB2, STIM1, TADA3, TBC1D10B, TCERG1,
TCF20, TIAM1, TLR4, TMEM143, TMEM164, TMEM53, TMEM87A, TMEM94, TMPRSS6, TNFSF14, TOM1L2, TOP3A, TRADD, TRIM26, TRIM31, TRIM5, TRIO, TRMT1, TRPM4, TRPV5, TSSK2, TTC33, TTLL5, TTPAL, TUBB1,
TUBGCP2, TXNL1, UBE2A, USH2A, VPS13D, VPS35, WARS2, WDR45B, WWP2, ZBTB17, ZCCHC14, ZER1, ZFAND5, ZFYVE21, ZHX3, ZNF205-AS1, ZNF235, ZNF282, ZNF304, ZNF335, ZNF428, ZNF440, ZNF507, ZNF562, ZNF839

Down-regulated or lower (300):
AAAS, ABCA4, ACAP2, ADAMTS20, ADRB1, AHCTF1, AHCYL1, AIRIM, AKIRIN2-AS1, ALG13, ALG6, AMPD2, ANGEL2, ANKRD46, AP4S1, APOO, APPBP2, ARIH2, ARMCX2, ASMT, ASPH, ATOX1, ATP6V0A2, ATP6V1D, ATXN7,
BCL7B, BIRC5, BLVRA, BLZF1, C1orf35, C5orf15, CACNG1, CAMKMT, CAPN7, CARTPT, CCDC106, CCDC82, CCDC9, CCNB1, CCNB2, CCNG1, CD36, CDC20, CDK4, CDS1, CENPM, CERS6, CHTOP, CLCC1, COPS8,
COX8A, CPA2, CPLX2, CRLF3, CSPP1, CSTF1, CT62, CTSL, CYLC1, DDI2, DDX23, DDX54, DHODH, DIRAS3, DNAJB6, DNASE1L1, DPYSL3, DUS4L, DUSP4, DUT, DYRK4, EEF1B2, EEF1G, EIF1AX, EIF3D,
ENOPH1, ERCC6L, ERCC8, ERO1A, EXOG, FBXO22, FXR1, GABPB1, GALK2, GALNT8, GCAT, GINS3, GNG11, GOLGB1, GPR173, GPR45, GPX5, GSTCD, GTF2F2, H4C11, H4C4, HCFC2, HDGFL3, HEMK2, HHIPL2,
HMGA1, HOXA2, HPN, HSPA8, HSPBP1, IDH3A, IDH3B, IFNA10, IFRD2, INSL4, INTS14, ITGAE, ITGB5, KCNE1, KCTD9, KDELR1, KIDINS220, KIF2C, KLHL9, KRT37, LBR, LDHB, LIN7A, LNPEP, LOC100129250,
LOC100506469, LOC284244, LRP10, LRP8, LSM12, LSM3, LY6G6E, MAN1A2, MAN2C1, MAP2K6, MBIP, MBL1P, MCM10, MCM9, MECR, METTL2B, MPHOSPH9, MRPL40, MRPS16, MTERF1, MTMR6, MYF6, MYH2, MYNN, MYO19,
MYO3A, MYOZ3, NDUFB3, NDUFB7, NECTIN1, NEIL3, NF1, NIPSNAP1, NKAPD1, NLGN1, NOL6, NRG2, NRTN, NSMCE4A, NUBPL, NUCB2, NUDT6, NUP54, OPA1, OR2B6, OR2H2, P2RX6, P2RY4, PART1, PAX4,
PBRM1, PCNA, PCNX4, PDCD5, PDE6B, PDE6D, PDS5B, PDX1, PGAP6, PHKB, PIN1, PIP4K2B, PLA2G12A, PLA2G6, PLOD2, PMS2P3, PNLIPRP1, POLR2I, POLR2L, PPAT, PPP2R1B, PPP2R2D, PPP2R5A, PRDM9, PREB,
PRM1, PRUNE1, PSG1, PSMC1, PSMC2, PSMD3, PTCD3, PTDSS2, RABGGTB, RAD51AP1, RAD51D, RAE1, RB1, RCC1L, RECQL, RHBDD3, RIPK2, RPL27, RPL34, RPL37, RPN1, RPS12, RPS3, RPS6, RPS6KA6,
RWDD2A, SACM1L, SC5D, SCLY, SDHB, SGCB, SGPL1, SIRT5, SLC11A2, SLC25A11, SLC28A2, SLC35F2, SLC5A4, SLC66A1, SMAD4, SMARCA5, SMARCE1, SMC4, SMG6, SMIM2, SMIM8, SMPD2, SNAPC3, SNAPC5, SNPH,
SNTB2, SNX16, STMN1, STOML2, SUZ12, TAF1A, TAS2R16, TAS2R7, TCL6, TCTN1, TDRD3, TEAD1, TERT, TEX13A, TFAM, TGS1, THAP10, TIMELESS, TIMM22, TIMM9, TMED5, TMEM184C, TMEM242, TNFSF11, TNIP3,
TOMM70, TRAF3, TSFM, TXNRD1, UBA3, UBE3A, UBE3C, UQCRC2, USP46, UTP20, VBP1, VCP, VWA8, WASHC4, WDHD1, WSCD1, WWP1, YIPF6, YKT6, ZBTB14, ZFP64, ZNF224, ZNF318, ZSCAN12, ZWINT
